# LJP005 BT20 3H-AS-601245-0.37

Organism: Homo sapiens
Source: Enrichr library LINCS L1000 Chem Pert
Set type: genes differentially expressed after treatment with a drug or compound
Resource: https://clue.io/

Up-regulated or higher (9):
CREB1 CYP1B1 GREB1 HMG20B MSMB PERP PLPP3 PRTN3 SLC38A1

Down-regulated or lower (17):
- BGN (biglycan)
- CDKN2A (cyclin dependent kinase inhibitor 2A)
- CRIP1 (cysteine rich protein 1)
- DDX3Y (DEAD-box helicase 3 Y-linked)
- ELN (elastin)
- ENPP1 (ectonucleotide pyrophosphatase/phosphodiesterase 1)
- HEY1 (hes related family bHLH transcription factor with YRPW motif 1)
- INSIG1 (insulin induced gene 1)
- JAG1 (jagged canonical Notch ligand 1)
- MARCKS (myristoylated alanine rich protein kinase C substrate)
- MTA1 (metastasis associated 1)
- NT5DC2 (5'-nucleotidase domain containing 2)
- NUSAP1 (nucleolar and spindle associated protein 1)
- PSMD10 (proteasome 26S subunit, non-ATPase 10)
- SGK1 (serum/glucocorticoid regulated kinase 1)
- SLC47A1 (solute carrier family 47 member 1)
- YWHAE (tyrosine 3-monooxygenase/tryptophan 5-monooxygenase activation protein epsilon)
